# CRCGN016_MCF10A.WT.HP_24H:B16

Organism: Homo sapiens
Source: Harmonizome dataset Carcinogenome Chemical Perturbation Carcinogenicity Signatures
Set type: small molecule perturbation
Association: gene-small molecule perturbation associations by differential expression of gene following small molecule perturbation
Measurement: gene expression by L1000 assay

ficz 3.0 um perturbation at 24 h in MCF10A.WT.HP (Carcinogenome)

Increased expression (13):
DNAJB1, EDEM1, UBE2L6, TIPARP, PDLIM1, ABL1, SNCA, C2CD2, IL1B, MAT2A, SPAG4, GNAI1, CDC25B

Decreased expression (28):
PPP2R5E, PCNA, NPDC1, TARBP1, CCDC86, CBR3, UFM1, ITPA, TMEM230, SNRPB2, MTERF3, KRT14, SNRPB, LYRM1, BPHL, CSRP1, CRTAM, NSFL1C, CDS2, AP5S1, PLK1, SAA4, SGK1, CBR1, NXT1,
DDRGK1, APMAP, ZNF281
